Organism: Homo sapiens
Source: Enrichr library LINCS L1000 Chem Pert
Set type: genes differentially expressed after treatment with a drug or compound
Resource: https://clue.io/

Up-regulated or higher (101):
HSP90B1 AMT BRS3 ITGB3 APOE PTK2B TCP10L3 CAPG CDHR1 CAV2 ABCA5 CRTC3 HSD17B11 DBH RFPL2 CLCNKB NPTN CLDN7 HUS1 FBL LRFN4 DCAF11 TAF6 CCL25 ESR1
CAPZA2 AQP8 NRL VAV3 MAP3K7 LAP3 AMZ2 ENDOU AKR1B1 SORBS3 NR3C1 EMC7 PHKB MELK NSMAF FZD3 IGHM TRAPPC3 CASP1 ERLIN1 AOX1 CIB2 FOXC2 ATP5F1D CNTN1
NOTCH1 SYK POLD4 BICD2 WASHC3 HNRNPAB NFATC3 NREP ATXN10 CLN3 ZNF586 PLCE1 GGCX NPR2 ANK1 CENPS AMDHD2 KCNN4 AHNAK SLC27A3 PNMA2 NR2F6 ADCY2 MAPRE3 EP300
ACSF2 CARMIL1 ADH5 ATP1A1 CPD DYNC1LI2 DNAI2 NPAS2 HOMER2 CDKN1B DICER1 NOS3 OXA1L HSPH1 CD81 ERGIC3 AQP1 DDX18 TBXA2R RFX1 HADHA GPR22 HOXA11 CDC40 LONP2
LOXL3

Down-regulated or lower (28):
AAGAB, ADI1, ANAPC5, ANGPT2, ARF4, ASB1, ASS1, ATP5MG, CALM1, CCND2, CD47, DDX3X, HDAC6, HROB, IDH2, IL6ST, KAT7, KLHL22, MAPKAPK2, NPRL2, OGT, OXCT1, PDE4DIP, PSME2, RAE1,
SCRN1, SLC5A6, ZC2HC1C

Set: CPC007 PC3 6H-t5323840-10.0
